Set: 7d HCB
Species: Rattus norvegicus
Database: Enrichr library TG GATES 2020
Set type: genes differentially expressed in rat or human cells and tissues after a compound
Resource: https://toxico.nibiohn.go.jp/english/

Genes (342):
Mrps33, Elovl5, Acer2, Cd276, Rin2, Ano7, Arhgef26, Wfdc21, Ugt2b1, Pm20d2, Id4, Abcc3, Pgm1, Stbd1, Krt4, Manba, Fam171a1, Hibch, Sfmbt2, Kyat1, Prodh2, Rnase4, Ikbip, Srd5a1, Glyctk,
LOC102546432, Avpi1, Crem, Myc, Zwint, Dyrk2, Atp6v1g1, Scd, Ppp1r3b, Greb1l, Timm10b, Lgals3bp, Plpp3, Hmgn3, Gpx2, Gja4, Ube4b, Mst1, Npdc1, Acadsb, Spink1, Retreg1, Inhbb, Slc38a4, Hsd17b6,
Rnd2, Adh1c, LOC102555400, Cers6, Rnf144b, Csf2rb, Gstt3, Zzz3, C1qtnf1, Sds, Dtx4, Slco2a1, Lrp5, Xpnpep2, Slc6a9, Vwf, Gaa, Hacl1, Bbox1, Ldhd, Zfp672, Papss2, Adora2a, Ugt2a1, Tdp2,
Cpsf6, Cyp2t1, Nrep, Rcn1, Slc16a10, Rab13, Pm20d1, Glrx2, Timp3, Itpr2, Pmm1, Cyp3a23-3a1, Lpl, Psmd1, Alas1, Akr7a3, Gulo, Jam2, Inhbe, Rexo2, Olr59, P2ry2, Gclm, GM13377, Eif4ebp3,
App, Socs3, Msh3, Srxn1, Lbp, Chchd6, Nlk, Htatip2, Serpine2, Ackr3, Rnaseh2b, Sri, Slc38a3, Ier2, Gls2, Tat, Mgst2, Mpg, Fbn1, Pklr, Gpt2, Krt79, Psma4, Cyp4a8, Shisa3,
LOC100911506, Ugt2b34, Tinagl1, Dpyd, Cdc42ep3, Cxcl12, Cavin3, Hyls1, Coq10a, Igf2bp3, Acaca, Ghrl, Snx10, Setd4, Psmd14, Oaf, Comtd1, Prodh1, Gsr, Spin4, Prlr, Ephx1, Ca2, Popdc2, Kcnj8,
Ednrb, Slc6a6, Rnf19a, Sqor, Scn3b, Fmo1, Glod5, Por, Angpt2, R3hdm2, Erg28, Gstm3, Ifitm3, Cavin2, Cyp1a1, Aldh3a1, RT1-Ba, Cyfip2, Gldc, Vav2, LOC134484068, Lrg1, Pals2, Tnfaip3, Got1,
Scyl3, Slc22a23, Grk5, Nipal2, Tspan12, Sgpl1, B4galnt1, Slc16a6, Ugp2, Usp2, Suox, Nap1l1, Gstm2, Gsta4, Rdx, Pmepa1, Psma1, Cldn10, Il1r1, Jcad, Slc13a4, Ramp2, Me1, S100a9, Gadd45b, Rprm,
Mest, Foxa3, Cited2, Kdr, Bcl6b, Rab4a, Dhfr, Il6st, Il33, Bbs2, Bmpr2, Fgf23, St6galnac3, Crot, Klf12, Abhd4, Slc25a10, Rgs4, Duoxa1, Pcp4l1, Rfc2, Arrdc3, Cyp1a2, Uggt1, Galnt18,
Tifa, Unkl, Lrsam1, Tnfrsf9, Timp1, Rhbdl3, Hscb, Epcam, Atp5if1, Dipk2a, Brcc3-ps7, Fmo4, Srd5a3, Anxa7, Cltb, Arpp19, Zdhhc2, Wwp1, Dbt, Fam167b, Mcam, Ca3, Gck, Smim22, Plin2,
Gstm4, PRSS43, Nol3, Borcs8, Poteml2, Reep1, Prr5, Mecom, Kmo, Tmem204, Mroh7, Amacr, H2-q7-ps1, Lrrc32, Nr3c1, Ugt2b34l1, Stac3, Hebp2, Cyp26b1, Rgl1, Fkbp11, Trib3, LOC102550606, Rhbdf2, Mmgt1,
Tom1l2, Cndp2, Stard3nl, Gpbp1, Rbbp8, Tex2, Elapor1, Slco1a6, Slc18a1, Hlcs, Myo1b, Tsc22d1, Anks4b, Csrp2, Mnd1, Zbtb11, Emilin1, Dennd2a, Ass1, Gsta3, Ugcg, Tacr1, Tsku, Ak4, Tnfrsf11b,
Pik3c2g, Lox, Ecscr, Cyp4a1, Onecut2, Ephx2, Rex1bd, Tkfc, Fabp4, Sez6, Elavl1, Enc1, Kcns3, ALDR5, Ca8, Zfp579, Adgrg2, Get1, Agxt, Chpt1, Mrpl49, Slc25a25, N4bp2, Emc9, Rassf6,
Nampt, Lgals2, Plin3, Psmb3, Cd14, Fcgr2b, Mtmr7, Aldh1a1, Abcc4, Rtn4, Akr1c8, Xiap, Bmf, Slc31a2, Rgs5, Unc5cl
